# STMP1

Organism: Homo sapiens
Source: Harmonizome dataset CM4AI KOLF21J CRISPRi Gene Perturbation Atlas
Set type: gene perturbation
Association: gene-gene perturbation associations by differential expression of gene A following perturbation of gene B
Measurement: gene expression by RNA-seq

short transmembrane mitochondrial protein 1 (NCBI Entrez Gene Database, 647087)

Increased expression (248):
SCARA5, SERPINE1, TM4SF20, SH2D7, NME5, LMO1, MANSC4, LILRB3, ASB14, FCRL5, GPR21, CA1, C11orf52, WNT3A, SRL, TMEM212, TMPRSS11F, LILRA2, PARP3, SLC5A8, SERPINA12, KLRK1, RSPH6A, TMEM176A, ATG9B,
FHL5, ASMT, CORO6, CHD5, CPLX3, ASGR2, ATP1A4, TNFSF4, PNLDC1, ST8SIA4, VENTX, CYSRT1, RHOB, IL2RB, SLC37A2, GMFG, ARRDC4, RPS6KA4, PARP10, CRX, CPB2, PNOC, NPIPA3, MUC22, C1QTNF9B,
MMP28, CD22, SPMIP2, TTLL13, GOLGA6L7, RIPOR1, CES4A, MCHR2, AVPR1A, SCEL, ADGRG3, AHNAK2, KRT80, SPRR2F, VEGFD, PLPPR4, THSD8, MAP2K5-DT, PNMA8C, H3C14, ACP7, PPDPFL, TEX46, ODAPH, ITPRID1,
ATP5MGL, CFAP141, C20orf202, TMPRSS6, PDE1B, S1PR5, ACP5, CD48, FAM43B, CCDC13, PCDHB12, PTPRB, ACHE, PCDHA2, RAB41, SLC12A1, CCR9, NHLH1, BST1, PARVG, SLC22A1, CNGA4, LRRC71, SAMD11, ALG10B,
SBSN, GLIPR1L2, CDKN2C, ERAS, EMX2, AGXT2, PLA2G4B, CMTM2, ZNF599, CHRNA1, FOSB, OR13A1, ALOX5AP, CHRNA6, HLA-DOB, PAOX, ITGA11, IFI16, ACKR2, ITGA10, CARD9, EGR2, PHOSPHO1, GTF2A1L, KLF1,
CAMK2B, CXCR2, SLC11A1, CD52, EFCAB9, CLIC5, ARHGAP24, RSAD2, CCDC27, PCDHGA8, PLSCR2, PEG10, GP1BA, SIAH3, DUSP28, CFAP61, PADI4, PPP1R3G, ABLIM3, MEIS2, TTC22, IFITM10, CCDC63, TTC24, MZB1,
DKK2, C5orf46, CFB, ICAM5, NRGN, CORIN, IRX1, DCST1, CD36, LOXHD1, FAIM2, ACSBG2, LCP2, SCNN1B, TRHR, POTEF, FITM1, ROM1, ABCA12, HTR1B, PLCL1, EFCAB12, PLCD4, LYZL2, TMPRSS15,
CTSS, PLAC8, GDPD4, ABHD3, YEATS2, DDX60L, RNF25, UBE2B, TIPARP, GPR141, SACK1F, AGPS, ARHGEF4, MEPCE, PTK2, R3HDM1, CDH15, BCAT2, AURKC, RSPH10B, DCK, VAMP5, U2AF2, ARL4A, ACACA,
GNAL, FHOD3, ZFHX4, LRRC4, NXT1, SMARCC1, COL15A1, WNT9B, STX1A, AHRR, SDHD, PHLDB1, ACTN4, BPTF, RARRES1, H4C3, ALDH18A1, NAAA, VPS37C, POPDC3, CGREF1, IFFO1, MGLL, EHBP1L1, HYAL3,
SH3BP1, PLGRKT, AGK, GCN1, ZMAT5, GTPBP4, PKP4, NFKBIZ, C12orf43, PPP1R15B, MROH1, AP5B1, PPP3R1, SBF2, YAP1, FAM234B, TOB1, AFG3L2, SLC35B2, PCSK5, B3GALT2, MBTPS2, SLC24A1

Decreased expression (112):
- GLI4 (GLI family zinc finger 4)
- ANKRD31 (ankyrin repeat domain 31)
- CDO1 (cysteine dioxygenase type 1)
- SERTAD1 (SERTA domain containing 1)
- CLCN1 (chloride voltage-gated channel 1)
- ADAMTS14 (ADAM metallopeptidase with thrombospondin type 1 motif 14)
- ATP1B3 (ATPase Na+/K+ transporting subunit beta 3)
- ENG (endoglin)
- ST8SIA5 (ST8 alpha-N-acetyl-neuraminide alpha-2,8-sialyltransferase 5)
- RENBP (renin binding protein)
- SLC7A10 (solute carrier family 7 member 10)
- STMP1 (short transmembrane mitochondrial protein 1)
- ANO1 (anoctamin 1)
- SLC25A51 (solute carrier family 25 member 51)
- CDH9 (cadherin 9)
- LRRTM1 (leucine rich repeat transmembrane neuronal 1)
- EGFL6 (EGF like domain multiple 6)
- ATXN7L2 (ataxin 7 like 2)
- ABCC3 (ATP binding cassette subfamily C member 3)
- ACVR1C (activin A receptor type 1C)
- PGBD4 (piggyBac transposable element derived 4)
- OR6A2 (olfactory receptor family 6 subfamily A member 2)
- GPR183 (G protein-coupled receptor 183)
- ADAD2 (adenosine deaminase domain containing 2)
- BAAT (bile acid-CoA:amino acid N-acyltransferase)
- C1orf53 (chromosome 1 open reading frame 53)
- ARAP2 (ArfGAP with RhoGAP domain, ankyrin repeat and PH domain 2)
- BORCS6 (BLOC-1 related complex subunit 6)
- MYH2 (myosin heavy chain 2)
- PLN (phospholamban)
- ACSL6 (acyl-CoA synthetase long chain family member 6)
- BEST4 (bestrophin 4)
- DUSP13B (dual specificity phosphatase 13B)
- SCIMP (SLP adaptor and CSK interacting membrane protein)
- TLR5 (toll like receptor 5)
- KCNAB3 (potassium voltage-gated channel subfamily A regulatory beta subunit 3)
- ACMSD (aminocarboxymuconate semialdehyde decarboxylase)
- PCDHA9 (protocadherin alpha 9)
- PITPNM2 (phosphatidylinositol transfer protein membrane associated 2)
- KLHL34 (kelch like family member 34)
- LDHD (lactate dehydrogenase D)
- SHLD3 (shieldin complex subunit 3)
- PIK3R5 (phosphoinositide-3-kinase regulatory subunit 5)
- JAKMIP1 (janus kinase and microtubule interacting protein 1)
- SLIT1 (slit guidance ligand 1)
- OXSM (3-oxoacyl-ACP synthase, mitochondrial)
- TCEANC (transcription elongation factor A N-terminal and central domain containing)
- STAC2 (SH3 and cysteine rich domain 2)
- IL32 (interleukin 32)
- PADI2 (peptidyl arginine deiminase 2)
- ALLC (allantoicase)
- CFAP221 (cilia and flagella associated protein 221)
- EYA4 (EYA transcriptional coactivator and phosphatase 4)
- CDH12 (cadherin 12)
- GDPD5 (glycerophosphodiester phosphodiesterase domain containing 5)
- SERTM1 (serine rich and transmembrane domain containing 1)
- PLEKHM1 (pleckstrin homology and RUN domain containing M1)
- KCNK5 (potassium two pore domain channel subfamily K member 5)
- C1S (complement C1s)
- COA1 (cytochrome c oxidase assembly factor 1)
- POU6F1 (POU class 6 homeobox 1)
- SELENOP (selenoprotein P)
- LAG3 (lymphocyte activating 3)
- TFAP2C (transcription factor AP-2 gamma)
- CAPN3 (calpain 3)
- PKD1L3 (polycystin 1 like 3, transient receptor potential channel interacting)
- ADI1 (acireductone dioxygenase 1)
- GSTP1 (glutathione S-transferase pi 1)
- RPS2 (ribosomal protein S2)
- RBMX2 (RNA binding motif protein X-linked 2)
- SPTBN4 (spectrin beta, non-erythrocytic 4)
- RUSF1 (RUS family member 1)
- DSG2 (desmoglein 2)
- RAC3 (Rac family small GTPase 3)
- MTMR10 (myotubularin related protein 10)
- UPF2 (UPF2 regulator of nonsense mediated mRNA decay)
- SNX4 (sorting nexin 4)
- MAP3K11 (mitogen-activated protein kinase kinase kinase 11)
- COL16A1 (collagen type XVI alpha 1 chain)
- TM4SF18 (transmembrane 4 L six family member 18)
- HEMK1 (HemK methyltransferase 1, mitochondrial release factors N(5)-glutamine)
- FBXO24 (F-box protein 24)
- CTDSP1 (CTD small phosphatase 1)
- ORC4 (origin recognition complex subunit 4)
- WTAP (WT1 associated protein)
- MORN2 (MORN repeat containing 2)
- STPG2 (sperm tail PG-rich repeat containing 2)
- RAB11FIP3 (RAB11 family interacting protein 3)
- NKTR (natural killer cell triggering receptor)
- SLCO6A1 (solute carrier organic anion transporter family member 6A1)
- SLC25A23 (solute carrier family 25 member 23)
- EIF4A1 (eukaryotic translation initiation factor 4A1)
- SLC25A40 (solute carrier family 25 member 40)
- RPS4X (ribosomal protein S4 X-linked)
- SDC3 (syndecan 3)
- SPSB2 (splA/ryanodine receptor domain and SOCS box containing 2)
- ABCC1 (ATP binding cassette subfamily C member 1 (ABCC1 blood group))
- APOE (apolipoprotein E)
- RPAIN (RPA interacting protein)
- PAK1IP1 (PAK1 interacting protein 1)
- CCNT1 (cyclin T1)
- LAMB2 (laminin subunit beta 2)
- ZNF26 (zinc finger protein 26)
- CDC14A (cell division cycle 14A)
- WDR45 (WD repeat domain 45)
- ZFAND6 (zinc finger AN1-type containing 6)
- PARM1 (prostate androgen-regulated mucin-like protein 1)
- WDR75 (WD repeat domain 75)
- NDUFAB1 (NADH:ubiquinone oxidoreductase subunit AB1)
- STXBP2 (syntaxin binding protein 2)
- SMARCB1 (SWI/SNF related BAF chromatin remodeling complex subunit B1)
- POLE (DNA polymerase epsilon, catalytic subunit)
